Organism: Mus musculus (genes given as human orthologs)
Source: Harmonizome dataset RummaGEO Drug Perturbation Signatures
Set type: drug perturbation
Association: gene-drug perturbation associations by differential expression of gene following drug perturbation
Measurement: gene expression by RNA-seq

Increased expression (836):
RHOQ, DNAJB14, SSUH2, KLC1, BAZ2B, SEMA4F, LZTS2, RMDN2, LMCD1, EYA4, CLN5, SCAND1, INPP5K, NDUFAF7, CORO2B, SRRM2, AFF1, HELZ2, TNFRSF8, HIVEP3, EGLN2, PCSK7, CDH3, MRTFB, HECW1,
NTN1, TTYH2, STAT5A, SLC9A7, EPHB3, STON1, TMC6, BDH2, VPS4B, JAK1, NARF, ATL1, KLHL18, TP53INP2, LUZP1, COL8A2, S100A16, CYB5A, AGL, H1-2, NREP, NR2F2, VPS28, PMP22, NOL3,
IL6ST, SNAP23, AOPEP, TENT5A, CCDC39, IDUA, FUCA2, PHYH, DNAJB13, ELF1, DBN1, CELF2, TRPM4, NOTCH2, ABCA5, LAX1, ANKRD13A, WDFY1, LTBP1, SHISA4, PNP, BASP1, COMMD9, LRSAM1, SACK1B,
PPP1R37, MYO1C, COL5A1, SNED1, GLUL, DAPP1, NUDT18, RTF2, NTN4, EPN3, NUB1, CHUK, ARL8B, F11R, KAT2B, CDKN1B, SMPD1, CCN2, SLC12A7, CFTR, OCIAD1, NLRX1, RHOF, EIF2AK3, MXD4,
DUOXA1, SNX15, DHRS11, ESRP2, CNBD2, KIF1B, HTR1D, RIC1, HSF2BP, ABCC5, ELMO1, ARHGAP42, SLC24A3, ANGEL1, RIPPLY3, TIMP2, CASZ1, LIPA, VASH1, DMD, SNX18, KDM5A, TRAM2, NRK, PERP,
CD81, KIAA0513, TMEM127, SATB1, TIMP3, WSB2, FAM234A, RAPSN, MYH9, PCDHB14, KIF13B, FLRT2, C6orf89, CRLF1, ZHX3, PI4KA, NBEAL1, CCDC80, NIPA1, THSD7A, HLF, CFAP99, MMP28, LRRC32, ATP13A3,
SLC31A2, KRIT1, VIPAS39, LANCL3, TRIM21, STAT5B, ACTR3B, WNT11, SLC9D1, TG, MEA1, CHP1, ATOH8, TRPM5, MAN1B1, GPR39, PLIN3, VNN1, APP, PRR13, ACE2, PLIN4, TMEM14A, MAPK4, ADCY9,
GPATCH11, CCPG1, GALNT11, PTPN11, KIAA1958, TBC1D24, DEPDC7, CIAO3, VSIG10L, RAB32, SRI, ACAD11, H2AC25, FAM114A1, TNFAIP3, RABGEF1, LAMB3, NCF2, MIP, RIGI, PAPOLB, RPS6KB2, MEIS1, ATP6V0A1, RAB38,
ARFGEF2, HIP1R, FAM168A, ADAMTS5, SLC38A12, PLCD1, PON2, DECR2, IRAK2, ZNF791, KCTD20, OSBP, CIRSR, RND3, LHX9, AGRN, YDJC, KIF5B, SUN2, CSRP1, CRIP2, FAM237B, FHL1, SEMA3A, RNF19A,
LTC4S, SLAMF9, TNRC18, PARP14, UGP2, NID1, CABLES1, CREB3, DNPEP, FAS, MYL9, ITGB5, ACOX3, MARCHF5, SLC15A4, FZD2, RAB30, MPG, SEMA3D, PYURF, GNPDA2, PYROXD1, NOG, TTC28, ACOX1,
IGF1, GRAMD1C, NDUFA9, APOB, PARM1, PRKAG2, NACAD, FLNC, HCFC1R1, AHNAK2, PIK3C2A, CORO6, ABLIM1, RNF185, ANKRD40, SPTAN1, VAMP8, TULP4, UTS2B, SLC49A4, KMT2E, ZC2HC1A, FILIP1L, CHFR, RUSC1,
DYRK2, AP5Z1, NFKBIZ, MAGI3, DDAH1, MLYCD, MRGPRE, HSDL2, CYBC1, OPTC, VAMP5, COL1A1, EBF4, AFF3, HRCT1, UBR3, PHF20L1, USP49, USP32, KMT2C, ARHGEF10, SSH1, MON1A, CLOCK, CPEB4,
NDUFS5, TBCC, MFSD1, POR, CCNDBP1, PLEKHG2, HECTD4, CROCC2, CEP295NL, ARHGEF18, ARHGAP5, DTX3L, C6orf47, DPP7, GNAQ, TNFRSF1B, RAB29, BIRC2, ZNF518A, SLC22A14, CYB5R3, YME1L1, PTPRK, YIPF4, MARCHF7,
RHOU, CRACR2B, TCP11L1, CPT1A, DUSP13A, TP53INP1, TMEM167B, ZC3H12A, RASSF2, NMI, ARHGAP23, WDR81, SP3, ARVCF, ATG14, CD2AP, LFNG, NAP1L3, SYNRG, APBB1, ATRN, FYCO1, SGK3, HIP1, MYORG,
CHMP3, OBSL1, ETFDH, NPR2, HADHB, VPS18, PLD2, SCX, PPP1R12B, DNMT3A, CDH24, TBC1D9B, PPARG, CYB5D1, LOX, CDC42EP2, ZHX1, NDNF, ACADS, MOCS3, CALM2, TMUB2, EXOC8, TMSB4X, HFE,
ASB1, KBTBD7, AJUBA, NEGR1, TMEM44, PHF20, SH3BP4, KIF9, NDST1, ATP10B, TBC1D19, DPP4, IMPACT, HELZ, SKIL, FMN1, VPS33A, SLC27A4, KCNH7, MKNK2, KLC4, CCDC126, ADAMTS1, STK36, NCAM1,
AKAP12, HPGD, COL5A2, AMOTL2, KCNE2, SPTBN1, HPGDS, SUCO, FNDC3B, IKZF2, CPLX2, VPS53, CTIF, NIPSNAP2, PKD1, CALCOCO2, DCTN1, HSPB2, IRAK3, CDC42EP3, TICAM1, CAMK1D, ZNF821, LRRC8D, BCOR,
ATP6V0E1, ENHO, TOR1AIP2, PDLIM5, LGALS9, HINT2, SNAP47, CDC37L1, BRAP, PELI1, INPP5J, CDSN, SLC39A13, CNP, GHDC, LRGUK, GOLGA1, SLC38A4, ZFYVE1, TGFB2, SHROOM1, SEL1L, TMEM59, ANO6, PRKAB2,
SERPINH1, NPR3, PCDHB15, COG6, TAOK1, CPEB3, PLGRKT, IRGQ, MARCHF2, EFEMP1, PTMS, FAM167A, TAX1BP3, PCYT1A, ABCG2, ZFHX4, AVPI1, CRYAB, TLCD1, CDKL5, MRPS33, AGO4, PFKFB2, TTLL6, SPATA20,
CHMP4C, MCAM, SNRK, LCMT2, HEG1, LGR4, TMUB1, DFFA, SH3GL1, ATG9A, TMEM254, EIF5A2, NUDT12, RING1, SACK1H, TNS3, GSN, MACO1, MTUS1, COMMD8, C6orf141, SAMD14, FBXO3, SLC16A9, SPART,
PRCP, SCN3A, SEPSECS, KLHDC8A, TTC33, KANSL1L, SLC35F5, TMOD3, GNAI1, AGPAT2, GOLGA2, MARCHF3, EFCAB8, NFKBIA, HSPG2, ACCS, DLC1, LGALSL, ABCD3, TMEM140, EPHB6, DNAJB6, SLC6A6, MMP2, SNX10,
BRPF3, OGFR, RAB11FIP2, SMARCD3, SERTAD4, SUMF1, CPA4, CYTH1, CDC42EP1, LPIN3, DCHS2, GMFG, PRRG2, SERPINI1, PRKCE, USP25, ABCA7, THBS1, CREBL2, EMC3, PPP2R2B, PEF1, GNGT2, PLXNA1, SLC4A2,
PALS1, PMEPA1, PRKCI, NDRG4, OSBPL11, IQSEC1, UTRN, TMEM8B, RNF122, RADIL, VPS13C, PHLDB2, IFT70B, DNAJB2, PHLDA3, WDR7, CLMB, CCL20, RAMP2, TUFT1, TBX3, PIK3R6, TEC, PDE4D, SETBP1,
MGST1, EDEM3, EPS8L2, FAM13B, ERBB2, DOLK, PARP12, PNPLA7, VPS9D1, GIN1, TLR3, PLA1A, CLIP2, IMPG2, MYO7A, CACUL1, RHAG, CSTF2T, MIEF2, LATS2, TRIM44, STX5, BRWD3, PDK2, CRLF2,
GM2A, CH25H, ATRNL1, MOSPD1, RAB7A, BDNF, GLRA3, MTCL2, GLIPR1, CRK, ZHX2, DYNC1I2, ZNF579, GSE1, STRN, NFKB1, KCTD7, TDRP, ZBTB47, SORCS2, RHOBTB1, CRIM1, ADD1, SLC35A5, TMEM62,
SLC6A4, PON3, NAGK, UBA7, ZKSCAN5, IL17RC, LPP, MAP2, SKI, UBA2, FGFR2, ETFB, PHETA2, MMP11, BMP1, RFLNB, CLCN7, ERCC5, SLC13A2, RB1CC1, SPACA7, ZNF32, SPAG9, ANAPC2, ATXN7L3B,
FCMR, ZNF827, PAPPA, WNT9A, PARP3, MCL1, STMP1, ZNF318, P4HA3, TSLIG3A, PTGER4, MKRN1, TCF7L1, HSPA1A, CHST12, HIPK3, CD151, GRK5, IL10RB, SLC4A3, SH3YL1, KIAA0232, JPH1, CSF1, LDLRAD4,
KLHL24, NACC2, ZFP36L1, CYB561D1, LRRC75B, FABP7, GK5, NPEPPS, RHOB, WDFY3, PBXIP1, TRIM16, MIF4GD, PAFAH2, AKAP13, SEMA3F, ATP6V1E1, DAAM1, ACAA1, FAM120B, EPHX2, FAM110B, MARCKS, STK11IP, SYNPO,
PLEKHG4, CCN4, ME1, CNOT12, GADD45B, KIF1C, ASB15, ADAMTSL4, PHC3, GPX3, PTPRD, SERPINE1, TLR2, VSIG10, FADS3, HERC1, EXOC4, EVI5L, NUMBL, LAMC1, RNF103, PARP9, GYG1, PTPN14, SMPD3,
MMP24, BECN1, MMP14, COL12A1, NUDT17, FGD3, STAMBP, ATP6V0D1, AP4E1, TMEM130, SLTM, GAB1, MCF2L, PGAP3, PAPSS2, ADTRP, GCM2, MALRD1, MAN2B2, MYO15A, GALNT18, FBLN2, CACNB3, DIABLO, PTAR1,
TMEM59L, SH3TC2, CRBN, PEX11G, MYO10, FERRY3, RAC3, ADGRG6, PCDH9, KCTD10, ALS2CL, EPHA7, GULP1, PDZD4, CEP350, DUSP3, UCHL1, KIDINS220, ADGRG2, TMEM38A, AMPD3, CCN1, IGFBP7, PGLYRP2, VPS37C,
ULK2, ASB2, WLS, MFSD11, TLR1, TMEM150A, TAPBPL, TRIM40, TMEM106B, PKP2, HMG20B, CPNE2, CEBPZOS, CALD1, H6PD, SERF2, BCL9L, PTCHD4, SSBP2, PRSS50, ADCK1, AMMECR1L, BCL2L13, SLC38A9, HSPB6,
EDN1, INHBB, VPS25, MECOM, TAPBP, GBF1, SRGAP1, CCDC102A, HACD4, GNPTG, HADHA, ACP2, ADAMTS16, CDKL1, AGA, FAM107B, SYNJ1, SIDT2, SMAD6, ZNFX1, ADAMTS6, VPS52, ZNF512B, MME, LURAP1L,
CPXM2, STXBP6, RIPOR2, LAPTM4A, ERC1, CLCN4, MSRB1, BORCS5, PGBDF, BMPR2, OR10C1

Decreased expression (1133):
CEP295, RRAGB, BLM, CGAS, ADO, NR2C2AP, STOML2, E2F5, TMEM95, HMCES, PHLDA2, CMTM6, LINGO2, GEMIN2, EFHD2, ENC1, CENPW, BRIP1, SH3PXD2B, SELL, VCPKMT, DLGAP1, EPS8, FGL2, SLC14A1,
FAM117A, IPO7, HMGB2, GPHN, RGL1, TTC13, CABLES2, INPP4B, RAP2A, TICRR, MTBP, GRPR, MCRIP2, KHDRBS2, EPHA5, TIMELESS, E2F2, ABTB3, RPL36, ERRFI1, FOXR2, ARHGEF7, BZW2, ABI2, RASGRP4,
MTHFD1L, APBB1IP, WIPF1, WNT5A, H3C1, LRATD1, BPIFB4, TMEM271, IL10, CEP192, YAE1, CDC20B, CDK20, PPA2, C2orf69, GARIN1A, E2F4, MND1, AK2, ETV1, UBE2Q2, FLT3, FAH, CACNB2, SLC6A17,
PPP1R14C, EXOSC7, SUV39H1, ANP32B, PARPBP, PALB2, MCM10, CLCC1, RNF113A, LRRC2, ARL4A, BUB1B, CADPS, PENK, AGFG2, HNRNPA0, HAUS7, PNPT1, EIF3D, AZIN1, RPL21, SLC29A2, PHF19, UPP1, HSD17B10,
MCMBP, LIG1, ZWILCH, GID4, NDC80, GSDME, CTH, SERPINC1, ANGPTL2, RAD21, RGS17, CKAP2, TK1, BBS12, ADAMTS4, TMEM201, NGEF, HAS3, CDKN2B, XXYLT1, UTP14A, CCDC163, EEF2KMT, RGMB, HIRIP3,
FAM78B, KIF23, ALG3, ACSL6, COPS3, B4GALT6, STAMBPL1, POC1B, PALD1, ALG13, LOXL3, IHO1, TBC1D31, HBEGF, SLC25A37, WASF1, SOX13, LEPR, ZNF365, MDGA1, CROCC, MRI1, SHMT2, KCNN4, CCT2,
ERI2, KCTD13, CRACDL, MAPK9, BFSP1, DTL, ALAD, XPOT, ARPC1B, RBPMS2, CNKSR2, FAM110C, TMEM171, KCNG3, SPRED3, PCBP3, POLA2, MTLN, TMEM74, ENKD1, ZPR1, CENPV, SPMIP3, PPCDC, CHST2,
NRG2, AAAS, TROAP, DCPS, BTBD19, CEP55, RAPGEF3, G0S2, DCTD, COL6A5, FMNL3, NLRP3, KLHL34, RITA1, RECQL4, QTRT2, RUVBL2, NAALADL1, MRPS27, CENPH, CLDN18, SAAL1, KRI1, PRRX2, MILR1,
NDC1, AFG3L2, SNRPA1, DNPH1, SAPCD2, IGFBP3, RPS15, SSBP4, ACSBG1, SYNE3, B4GALT7, WDHD1, RTKN2, RMI2, JOSD1, GFRA4, CCDC14, DPY19L1, KCNC2, SRSF4, ALDH2, FHL3, KCNQ5, ITGAX, ADPGK,
ANP32E, FCHSD2, DEF6, PRIM2, SPRED1, NOL4, RACK1, RWDD4, NELFE, RP9, CENPM, RPS8, ANO8, ALDOA, ICAM2, TTK, IL12RB1, OXA1L, NTM, PIWIL4, NUDC, ITPRID1, AREG, ICA1, TRMT13,
ING1, FAT3, DDX11, GAD2, ARAP3, NAF1, INTS10, DDX41, DOK1, HPF1, PRSS56, OSBPL10, RAB3B, PHF13, LAT2, DDX10, KCNH1, ILF3, DHX30, KLHDC2, TOPBP1, HAT1, KIAA0753, HAUS6, ZZZ3,
LSM11, RPS29, M1AP, HHAT, LIN9, MACROH2A1, AHCY, B3GALNT2, MAP3K6, CYRIB, CCSAP, TSLP, HASPIN, NUP37, GCAT, PALS2, MZB1, MCM5, KIF22, HSPD1, PGAP4, ZNF280B, RAB31, TFAM, ANLN,
PHC2, FOSB, KRT23, STK33, MORC4, CDKN2D, DISP3, MIS18A, ZFP69, H2AX, TAFA2, CNTROB, CFAP92, DMWD, PARVB, SPIRE2, N4BP1, SF3B3, LBR, UBQLN2, CHTF18, GGTA1, PARP1, CMSS1, BTBD17,
DUSP6, SHLD2, SLC30A4, DNMT1, FBLN1, DHODH, NPTXR, AADAT, GCHFR, POLR3H, DKK2, SIX1, PWWP3A, RAI14, CDA, WARS2, TGFBR3, TGIF1, FUT8, TRIM66, APOBEC3H, POLA1, PLEKHA3, SKA1, ZNF280C,
STN1, ANKRD28, PSAT1, ENTHD1, RGS14, FAM169A, MRE11, C8orf74, GAS2L3, WDR36, KIAA1549, RAMP3, AGK, MYEF2, HSPA12B, RPL31, ALK, ALLC, DLX4, BRCA2, SPEF1, LINC02560, C1QL1, TOMM70, RPS4X,
RPF2, PTGR3, CELF4, TRIP13, TTC7B, LINGO3, PPP1R18, CFLAR, ARNT2, AARSD1, ACTL7B, PDIA6, KLHDC1, GCNT4, ANKLE1, MIMS1, ASAP2, RAD51, RAD51B, DNER, LYSMD2, PEAK1, EXO1, SPINK2, EFCC1,
SCN8A, CDC25C, SCLT1, RALGPS2, POGK, ACAN, DTD2, ARRDC3, MBLAC2, PABPC1, THOP1, NOP16, TFAP4, GTPBP1, GLOD5, NASP, OMA1, PRDM6, SLC17A6, SNX2, RBBP7, CCK, RNF144B, C1QBP, CYTH3,
LECT2, ARHGAP6, ERN1, OXSR1, HAUS1, FUBP1, CDT1, SPACA9, AGPAT5, GAS2L1, LYAR, SLC12A1, ETV5, PFDN2, RTTN, SMS, DEFB130B, TIPARP, EXOSC5, EVI2A, GATM, TIGIT, CFAP57, KIAA1328, ORC5,
CCR7, HAVCR2, CCNY, DCAF15, LRRC10B, IDO2, GMPR, MTREX, KCNF1, HROB, ANKH, LONRF3, SOCS6, SH3KBP1, PASK, METRN, ADARB2, RPL8, STC1, NCAPD3, CDC45, SLC1A7, PKM, MRPL52, ENOX1,
FRMD4A, LCA5, OLFM1, MAST3, NEMP1, SOCS2, TRIM27, NKX6-3, RPL13, CCR1, RPAP3, NEFL, USP37, TADA1, KHDRBS3, ASB11, NRCAM, B4GALNT4, DHFR, GREM1, CD44, PDIK1L, KLHL1, PGLS, MMP13,
TTF2, ITGB7, EAF1, RABGGTB, SOCS5, NCAPG2, GOT2, CDC7, SIX4, RIPPLY1, RNASEH1, KRT39, PTPN5, MAPK10, GLI1, STING1, AMPH, SLC25A33, CYTH4, GALNT1, BRCA1, POGLUT2, RCCD1, HSD17B3, EID2,
PARP16, H1-10, GDPD3, AUNIP, RPLP2, ING2, CPNE9, FAM185A, DZIP3, PDCD7, DEK, NUDT6, SAXO6, CBLN1, HOMER1, PCDHGC3, GSTCD, DYNLT2, XKR5, CDK1, NCAPH2, NACC1, VDAC1, CARNMT1, MTX3,
PDXDC1, PRPS1, NMT2, ERP27, SHMT1, TOP2A, IDO1, RAD50, MRPS9, BCAT1, PRMT5, FOSL1, RRP1, TSFM, GCK, ROR2, SLC16A11, EGFLAM, SMIM13, SLIT2, SMIM36, ZBED3, ANXA9, FANCD2, DNAJA3,
ANK1, IMP3, EGR3, CFAP298, BMAL2, NPM1, APLN, USP44, SYNJ2, PARP2, SLC19A2, CCDC178, E2F8, GALNT12, ETAA1, CXXC5, FAM111A, TMEM107, MORN4, ABITRAM, SLC39A14, UHRF1, RPL30, HUS1, DAGLA,
UNG, PSTPIP1, CEP152, CFAP45, CAMK2D, DMPK, DARS2, FRAT2, SH3BP1, RPL18, TCOF1, PSIP1, PCGF6, SMCHD1, RGS20, PRR11, EPHX4, SEMA7A, ATP23, POLD3, SMC3, MTHFD2, DLL4, FOXRED1, BORA,
GRIA1, DPYS, CKS1B, IGF2BP2, INO80C, TRIB1, ARHGAP19, ERI1, IL2RB, ANK3, PTPN2, GFOD1, NADSYN1, ZSCAN22, SLC4A8, NKAP, GALK1, PBK, ATF7IP2, TGFBRAP1, COQ2, SH2D5, HTRA2, CDCA2, MTDH,
C18orf54, RIBC1, CFAP54, ZNHIT6, ASF1B, ST6GALNAC4, PECAM1, RNF217, TDP1, CXCR3, WDR89, TRIB2, CRADD, RBP2, EML1, UBIAD1, SMC1A, CRYBA4, RPL36A, CHST1, NUP88, CLIP4, ZDHHC21, CD200, FSBP,
PPP3CB, CCND1, RPL37A, PPIF, FANCI, DHDH, GPSM3, PIK3R2, XRCC6, CPSF4, GAR1, XRCC1, DRP2, RNMT, IRS1, TMEM237, DNAJC15, VGF, ITGA1, MAST4, MMP10, QRFP, MMS22L, MSANTD3, C2CD5,
EPSTI1, PIM3, FAM131B, TEX11, PDXP, EXOSC8, ASPA, CDCA5, NSUN2, NPTX1, PITX1, BLMH, DUS4L, C7orf57, RBM10, RASA1, KCNB2, PIDD1, SACS, PUS7, ARHGEF3, RBP1, SLC1A5, NAV3, INIP,
SCCPDH, CNIH1, SIGLEC15, BCLAF3, CCDC85C, FZR1, PLAC1, PRKG2, MSS51, CSGALNACT1, CTSL, DUT, MIF, KIF15, CENPU, NPHP4, BMP2, TP53, SUPT16H, XTBD1, SERPIND1, FBXO48, DNAH14, MTHFS, ALCAM,
CENPN, BUB1, CENPI, ZFAND4, RNF141, MIS18BP1, MZT1, AFAP1L1, MRC1, RNF126, STEAP3, NRXN3, EDIL3, IMP4, HSPA14, TEX10, IVNS1ABP, ERCC6L, AIG1, CENPC, DEXI, ETV4, RASSF3, RNF220, SOCS1,
ITGA4, NAA11, HDAC6, CACNA1I, FHIP1B, PLK4, CLEC4D, PRKCB, MYBL2, TDRD9, UTP15, RCC1, DLGAP5, BAG4, CSTF2, PIGA, CCDC85B, NAA16, NUP107, LVRN, MSX1, MCM4, TMEM39A, BCL6B, KIF14,
SPTBN4, CCNO, MCPH1, SPOUT1, C1QL2, EVI2B, MBTPS2, MYG1, SGMS2, NEIL3, UTP25, NMNAT2, NT5DC3, STOM, NUP93, KRT6A, ADAMTS14, IGFBP5, KIF2C, DGLUCY, HAO1, GTPBP3, SHC4, ZNRF3, EEFSEC,
ANTXR2, PIK3CA, ADAT2, KRT27, RBMX2, C16orf54, KLF12, SNAP25, SIMC1, ITGA8, HNRNPH3, SKA3, SPATA24, USP7, CHLSN, SPRY2, ACMSD, QDPR, CENPE, BARD1, ADGRA2, KCNAB1, NCAPG, TCF7L2, WDFY2,
TRMT112, TSHZ1, PAPSS1, GAP43, MCM7, TMEM158, CLDN6, AURKB, TRAK1, SEMA6B, BACC1, GPSM2, GCNT2, NSMCE1, POLD1, ING5, CEP72, IL34, CSNK2A2, USP48, ARMC3, G2E3, CDC25B, NAP1L1, FBXO16,
RPL14, KCNK2, ESM1, PCID2, GCG, TGFBI, FUT4, GATA2, TAFA5, SELE, N4BP3, WHRN, MPZL1, DPH6, LMNB2, EMP1, RUNX1, DTNB, AGR2, KATNB1, SPRY4, SLC16A13, MUC5AC, GSG1, RPP40,
DHX34, SGO2, PROS1, CAMK2N2, NADK2, TUBA1C, ADSS2, FIGNL1, PLK3, CDC40, CD300LB, CHAF1B, NRN1, DAGLB, ZNF593, VGLL2, FGFR1, ZMYND19, PTHLH, SMC4, CBLB, KIF2A, ACSL4, NR2F1, CDK2AP2,
PHLPP1, GPR142, SPPL2B, ALG8, SIGIRR, REPS1, KPRP, RBL1, DLG5, CASP3, KDELR2, MIIP, GTF3A, TXNRD1, PTCD2, DHRS7C, PIMREG, CRABP1, OTUD4, MCM3, PROB1, C9orf40, REEP4, RCC2, HHIP,
ENPP2, HDAC9, C1QL3, PPP3CC, TRPC7, INTS11, GPR158, CACNG8, SOX7, FGD1, USP21, PDK3, RNF183, CBFB, ATAD2, TCF7, GEMIN8, ELAVL1, SOX12, NDUFAF6, SGSM3, ECEL1, AKAP7, RPRD1A, ESPL1,
NFYB, WWP1, RRP9, SLC9A2, SWAP70, IL4R, CRY1, PDP1, CLNS1A, PLS3, RAP1GAP, ZCCHC2, RPL3, EXOSC3, R3HDM1, TSR2, BEND6, OBI1, POLE2, UBE2T, MED4, SLC17A8, LIPT2, CPSF3, HNRNPA3,
CORT, SEPTIN9, CSNK1G2, PLA2G7, GRK6, RHEBL1, SNRPF, SIK3, GALK2, FXYD5, SFXN5, ANKRD66, MTCL1, METTL14, TUBB6, PLXNA4, PYCR2, TMEM18, ADRA1D, OXNAD1, HYOU1, SLC25A28, ZNF503, RAD18, SYT7,
SPSB4, PTER, PELP1, UNC13C, MED18, WDR43, CARD6, RBM8A, ITLN1, NUP43, THAP11, SNX25, C1orf53, GPR149, EWSR1, MCM8, LDLRAP1, RILPL2, MSH3, MRM3, CENPA, DUS2, OTOP1, NDUFAB1, ENTREP2,
SUV39H2, PHGDH, TMEM163, ISM1, TIAM1, ODF1, PRKAR2B, LRIG3, SLC35D1, PRPF4, EDC3, MGAT5, C11orf97, DNAAF2, PLVAP, RMI1, USP28, HGH1, SHISAL1, FBXO5, NSL1, CTC1, KRTCAP2, RBPJ, TMEM200A,
ECHS1, BIN1, SCG2, RNF182, WRAP53, ACKR3, KNTC1, KIF24, FLT1, SMAD5, CEMIP, PPARGC1B, STAC2, SOX2, HELLS, SOCS3, NCAPH, PCBP2, PFDN1, NPL, AMPD2, PFAS, GRK2, SERPINB2, AVIL,
RFX8, CTNNAL1, SS18, FGF19, TSPAN11, UXS1, ELFN2, NUP160, TPRG1, HMGA2, RGS16, CLPB, ARL15, DDX19B, MAP3K13, ACP1, CD53, ATPAF2, E2F1, PPID, UPF3B, BUD13, RPS6KA3, PCNX4, POLD2,
PABIR2, TPGS2, AK5, PACRG, MCTP1, ATP10A, SLC29A1, PHEX

Gene set: GSE217115_2_v_4_alectinib_mouse
ea2 dmso cell line eml4 alk control time day vs ea3 alectinib cell line eml4 alk 100nm time day (RummaGEO, )
Study: GSE217115
Link: https://rummageo.com/term-search?q=GSE217115
